# GNG11

Organism: Homo sapiens
Source: CM4AI KOLF21J CRISPRi Gene Perturbation Atlas, Harmonizome

Up-regulated genes (282):
TTC29, ADAM21, SOX30, PRDX6, PIGZ, GTSF1, MGAT4D, TTBK2, CRHBP, PLB1, SERINC4, MORN5, SEL1L2, TRIM50, IRX5, PRRC2B, TIGIT, CCDC194, TBX1, CHI3L1, HHEX, MPPE1, PNMA5, SLC28A2, PWP2,
NUTM2D, CCN3, CLEC3A, CARD18, RBM39, ARNT, TSGA13, NIPAL4, GNGT2, IGDCC3, EMCN, LY6H, FOXO6, HHATL, GDPD3, ANKRD53, MS4A6E, CLEC18B, GRM6, CXCL13, KLRK1, SPINK6, SERPINB7, ALOXE3, ACMSD,
TOPAZ1, RUNX1T1, NCAM2, SLC10A1, NR4A3, DRC7, NPIPA8, DBNDD2, DRC5, LMOD2, CTAGE4, MBOAT4, CAPG, FGF7, GFM2, TRPC4AP, SHROOM2, SHC3, FAM156B, NTN5, PAQR6, ATP1A4, CBLN3, POU3F2, SLC37A1,
TMEM237, IZUMO4, CSMD1, TSPAN1, TNFSF15, KLK15, MDFIC, CCNA1, RIPK4, CPSF4L, DDOST, OR4M2, CYS1, SHC4, TMIGD1, EIF2S3B, EPPIN, AVPR1A, OTUB1, MFAP4, AGXT2, ZNG1A, DNASE2, IL1R1, RSAD2,
FAM162B, GUCY2D, GATA5, SERPINB5, CCDC34, PPP4R3A, SCN10A, GOLGA6B, NELFCD, ITGB3, CD80, WDR83, OLAH, SLC2A2, CTAG2, LST1, TPH1, OLIG2, ZNF511, KLK11, SPDYE4, OR2AG1, GH1, SPATA31G1, BLNK,
BEAN1, ATRN, ACKR5, TEX101, SLC26A4, NT5DC4, MLEC, ZNF626, CROT, CPA1, NME8, HAS1, ASGR2, NOG, SLC25A2, RBP4, H3C12, RNF39, MS4A4E, CNTNAP1, CFAP119, KCNA7, EML3, FEZF2, ZMYND10,
COL19A1, DSC1, DHX35, ZEB2, FAM221B, VTCN1, TDRD9, NLRP5, BTNL9, BAG6, ELOVL4, IL37, DDX53, NAP1L5, ADAM23, BACH2, ACSL4, NOMO2, TNFRSF1B, PTGER1, PNMA6F, HSF4, UBA52, SPNS2, FXYD7,
PSMD7, TMEM271, CD3G, SPSB4, RAMACL, CDRT15, APOA2, SYN2, NEK4, VWA7, IL17B, C9orf40, RLBP1, REP15, COMMD1, BFSP2, IL20RB, ADGRG5, RNASE6, FAM229B, NANOS3, CCNG2, COX6A2, LAS1L, GUSB,
OXER1, ATOH1, MDFIC2, ZBTB16, CYLD, MORC1, CD300A, SAMD9, GSDMA, SLC6A18, POLR2M, KASH5, CLDN9, MAGED4, VSIR, LRRC74A, SYT5, C1QTNF12, KCNK9, IFNL4, INTS3, CNGB1, PDCD1LG2, FAM9B, DHRS7B,
NPFF, PLA2G4B, SLC52A1, NELFB, CLCNKB, SFTPB, MATN1, DAG1, CD68, TBX22, TERF2IP, TBC1D8, TEX12, WEE1, TSKS, LOC124906892, COXFA4, LMNTD2, LIPF, SMIM19, IL22RA1, CLU, FKBP3, ANKRD33, LOC107986837,
SRGN, OR52H1, MIER1, ZNF426, DRP2, EFEMP2, PROCR, OSGIN1, PCP2, DHRS2, ABCC2, CXCL17, ADGB, USH1G, TAS2R60, NIM1K, LOC124902436, RBM19, GSDMC, ABCG5, ASMT, ARSF, TBC1D3B, CD96, LYPD5,
CD8B, GFI1, PCNT, SMIM35, EPAS1, BCO1, IL21R
